Organism: Mus musculus
Source: Enrichr library TF Perturbations Followed by Expression
Set type: genes differentially expressed after knockdown, knockout, mutation or overexpression of the named gene
Resource: http://www.ncbi.nlm.nih.gov/geo/

Up-regulated or higher (237):
Eps8l1, Hal, Slc10a2, Hyal1, Cldn4, Asb17, Atp6v1e2, Defb1, Cd274, Sash3, Ptpn20, Nkapl, Rorb, Ccrl2, Gckr, Kif5c, Pax1, Ppp1r1b, Anxa4, Csf2ra, Kcnj8, Dysf, C4b, Cdh4, Myt1l,
Gmpr, Ifna1, Lgals3, Lin7b, Srgn, Fgg, Gdf3, Rhd, Pdzk1ip1, Ttr, Ihh, Xkr6, Htr4, Asb14, Slc1a1, Lrg1, Spata4, Erich3, Atp8a1, Dnajc18, Slc38a1, Gzmb, Zmynd10, Mst1, Smc1b,
Cimip2a, Ppp3r1, Grhl1, Gp9, Gab3, Mocs1, Chac1, P2rx5, Tcf21, Cntn3, Sergef, Adam21, Spo11, Tff3, Adrb2, Prss8, Cap1, Tlr2, Gp1bb, Egfl6, Hyal3, Dhrs7b, Fam110a, Gdpd3, Cpa1, Cnbd2,
SIGLEC5, Tnfrsf13b, Renbp, Cracr2b, Lat, Sptbn4, Tmem87a, Scn3a, Efhd1, Mid1, Bcl2l15, Sla, Plec, Insl6, Hsd11b1, Parp4, Icam4, Sema5a, Slc11a1, Ttc39b, Hgfac, Fxyd7, Tsnaxip1, Actr1a, Ankrd48,
Arg2, Oc90, Treml1, Slc7a3, Krt84, Krt1, Calcb, Atp6v1b1, Boll, Cps1, Tcea3, Slc7a13, Slc15a2, Madcam1, Enpp5, Rgn, Rgs18, Mir155, Extl1, Krt79, Vstm2a, Acp5, Itpka, Cer1, Gp5,
Spag6, Lbx1, Dpysl2, Pf4, Fabp3, Gcc2, Anxa9, Ppbp, Ptger2, Snhg11, Was, Esx1, Cd99l2, Pcdhb9, Abcb10, Ntn4, Cnmd, Rps19, Th, Pdha2, Trim15, Irf5, Syt1, Gabrp, Il1rl2,
Mpo, Scn11a, Apoa5, Efcc1, Tspan32, Tlr1, Gypa, Hoxa3, Txndc8, Nrgn, P2ry1, Tgfb1, Aldh1l1, Alox5ap, Tex14, Kel, Pisd, Sesn2, Cck, Apoc3, Muc4, Vav2, Fxyd1, S100a13, Slc30a2,
Gpnmb, Tnfrsf17, Id1, Rnf43, P2ry6, Cxcl13, Aqp8, Tmprss13, Rhbdl1, Abhd3, Dixdc1, Adtrp, Hoxb3, Calml3, Nfe2, Mbl2, Tmprss5, Cacna1b, S100a9, Fcgbp, Anxa1, Gabre, Fbln2, Epgn, Fam187a,
Sptb, Ifih1, Trim10, Serpinf2, Pcdhb12, Dmgdh, Pla2g12b, Fas, Cdc27, Tmc4, Slc14a1, Ybx2, H4c2, Il31ra, Ctse, Slc52a3, Add2, Trib3, Cdrt4, Inca1, Cuedc1, Vax2, Kcna6, Caln1, Nme5,
Slc46a3, Ndst3, Gabrg1, Sntg1, Slc4a5, Gfi1b, Fn3k, Pcp4, Amy1, F2rl2, Calcr

Down-regulated or lower (222):
Prkcg Kera Chodl Lin9 Nr1d1 Tead4 Tsga13 Myo15b Trim46 Ms4a7 Sp7 Rab30 Ctss Phkg1 Fosl2 Gnat2 Hmgn5 Has3 Il3 Csf3 Ikzf2 Vnn1 H2bc18 Tdg Tm4sf4
Slc19a3 Kdf1 Apoc2 Hoxb9 S100a4 Hspa1b Slc41a2 Cdon Anxa13 Pou2af1 Actc1 Them4 Gatm Fa2h Tcf23 F3 Gpr35 Esm1 Actr6 Hoxb7 Gnb4 Cylc1 Rasal3 Myh6 Pla2g4f
Mall Fgf23 Mybl1 Lrrc58 Pla2g2d Cd14 Il33 Gem Cep290 Myot C3ar1 Fut2 Col13a1 Hcar2 Dsc1 Drc2 Efna5 Scel Tchh Polr3gl Wif1 Irgm1 Ptprc St7 Tinag
Hspa1a Mbnl3 Colec12 Angpt4 Magt1 Epyc Cplx3 Calhm5 Krt13 Cd28 Klf4 Synpo2 Ankrd27 Cox16 Ncoa3 Bhlhe40 Agt Adam5 Necab3 Depdc1a Rai2 Fhl2 Tmem242 Cel Dnah1
Krt5 Fam13c Shbg Cldn11 Sp1 Lig3 Kdm7a Tram2 Rnf144b Cd27 Cfh Colq Prss3 Rgs17 Srrm4 Rel Ngf Lrrk2 Hic1 Lcorl Eqtn Mx2 Tubd1 Hcrt Pcdh8
Rfx3 Hacd1 Plppr4 Alpk3 Cct6b Ccn5 Ikbip Hells Slc5a8 Klk4 Ccdc175 Adm Cela3b Btnl10 Usp53 Kcnmb1 Casp4 Dnah8 Fmn1 Plag1 Adi1 Carns1 Spib Cuzd1 Trh
Yipf7 Nr6a1 Scgb3a2 Ier3 Ccl3 Dnajb8 Scara5 Serpinb8 Ddx21 Il22 Nup153 Sult1c2 Sebox Socs4 Fam107b Clec14a Papolb Ovol2 Serpinb9 Casp8 Cdk6 Psma1 Myf6 Krtap16-1 Zcchc10
Srpx Mto1 Trat1 Ltc4s Irf4 Bub1 Hs3st3a1 Galnt3 Cpa5 Slc2a2 Sord Ankrd61 Tubb6 Tacr3 Rps6 Meox2 Sprr2d Dennd6a Sema6d Epm2aip1 Dlx4 Prkg1 Ankrd12 Nlrx1 Tbx21
Eras Rab32 Srgap3 Tead1 Scn7a Ociad1 Fetub Snx29 Lpar2 Suox Tmem100 Art3 Ahrr Cltrn Rspo2 Scnn1a Pkhd1 Golga3 Alk Tmem171 Klhl2 Map3k2

Gene list: VAX2 KO MOUSE GSE19626 CREEDSID GENE 2367
Study: GSE19626
